Gene set: NDUFC2
Species: Homo sapiens
Database: Harmonizome dataset CM4AI KOLF21J CRISPRi Gene Perturbation Atlas
Description: NADH dehydrogenase (ubiquinone) 1, subcomplex unknown, 2, 14.5kDa.  (NCBI Entrez Gene Database, 4718)
Set type: gene perturbation
Association: gene-gene perturbation associations by differential expression of gene A following perturbation of gene B
Measurement: gene expression by RNA-seq

Increased expression (252):
SPOCK2, UGT1A8, GLUD2, FOXA2, WNT3A, GLYAT, SLC4A9, TM4SF20, PEAR1, CXorf65, SH2D6, DUSP10, DUSP15, CPT1A, TRIM17, TNFRSF6B, EQTN, SLC5A1, RFESD, PROKR1, WDR87, IYD, COLEC10, LRRC8B, SLC26A4,
SCN2A, IGFL2, IL22RA1, SPINK4, OR2AG1, KCNJ8, S100A2, IL2RB, ATOH1, VSX1, ADH6, BMP5, ASGR2, ITIH6, ITIH4, SLC22A7, SLC22A6, IL18R1, SPAG6, SHE, SYCE3, PAX5, SLC16A8, ASB14, LBP,
ASPG, GPR21, GPR20, REN, ARSI, ABCG5, SNPH, SENP8, GLRA3, SLC10A5, LRTM3, MELTF, OTOA, MGAT4C, TAF9B, CEACAM6, SLC2A7, BATF3, ABCC11, TMPRSS7, TMPRSS5, TMPRSS4, TRIM37, GC, TCIM,
CPLANE2, CIMAP2, DRC5, SLC67A1, ANKRD42-DT, C17orf114, H2BK1, LOC124903233, H3-7, CFAP299, GARIN1A, ALKAL1, VXN, RNF227, PPP2R2C, XKR3, LRIT3, TMEM236, MEOX2, FCER2, AXDND1, FOSL2, TRIM66, PCDHA3, PCDHA2,
ACTL8, DDX43, ABCC3, STKLD1, SCRT1, TLR1, PRDM6, AIMP1, MS4A5, WDR93, OR10AG1, VCX3B, C9, MRPL33, EXOC3L1, PRR4, SEMA3B, PDE1B, RSPH14, ZACN, APOF, CPA2, CLEC4D, GABRR3, SNX33,
ENTPD2, CRHR1, ANP32D, TEKT5, PPP1R14D, ZCCHC12, FAHD1, LRRC15, POLR3A, KAZALD1, JSRP1, NPIPB15, STAT6, LRRC43, TMEM132D, LRRC26, LCNL1, CERKL, FAM50A, HHATL, UBE3C, BPI, KLF1, UTS2R, CHIT1,
PTPN20, LYPD1, FLRT3, DPH1, RBBP8NL, KCTD19, C1orf105, TSPAN19, ERVV-2, PLA2G2A, MEIS1, ADCY4, HPGDS, RGS8, CD28, LHX3, CTXN2, CPA1, LSMEM1, RBM24, PDCD1LG2, GSTA1, B4GALNT1, FERMT3, VAV1,
IP6K3, GPR68, CTSW, SLC36A2, OR9Q1, CD8A, GLRA1, HEPN1, TGM6, A1CF, CELSR2, GRAPL, TSKS, NCAPH, TMEM86A, MLC1, MMP19, POU5F2, TAS2R42, PCDHGA12, BTBD16, SPDEF, FXYD3, GHRH, LOXL4,
GALNT5, PRCD, KLHL25, WARS2, GPRC5D, EPX, NUTM2D, CIDEA, LPAR5, IFI16, NAP1L5, PRSS50, GBA3, MAGEB17, FOSB, SUN3, ABHD17A, EYA4, IER5L, ADIRF, ABCA12, HTR2A, ABCA13, LAMC2, THNSL1,
GPRIN1, CENPF, UNC79, CAT, CDH2, PSTPIP1, IQCH, SMOC1, HMGN4, PXDN, MMS22L, USP9X, PSMD1, TBL2, TMEM165, BPNT1, MRNIP, PRIMPOL, DNAJC21, KAT8, CCDC73, RFX5, SYNDIG1, GHR, RANBP2,
NBPF19, ANKH

Decreased expression (132):
ZNF804A, AADACL3, IRAK2, NPPC, NPM1, ADAMTS9, CDH6, NUAK1, KBTBD12, KRTDAP, DDX47, OR2A7, PRTG, OGN, ETV1, WRAP53, MPZ, MMP21, COLQ, PLK5, CUBN, GSG1, ZNF791, ZNF792, THRSP,
CDX4, TINF2, ABCA9, HEYL, C1orf74, JCAD, SELENOS, PALS1, TEKTIP1, TMEM272, H2AC16, FYB2, H2BC8, GDF5, ID2, ZBTB16, CD44, CALCA, POLR2E, S1PR3, KCNAB3, INAFM1, BMI1, SLC9A7, ARHGEF33,
ESR1, RPS21-DT, AMN, TRIM3, CLYBL, CFAP126, ALG6, RNF112, RAB40A, TSPAN17, RASA4, TSLP, ERCC3, RPS23, TSLIG2, RELN, PTH2R, EMILIN3, P2RX4, SMIM10, PCDH12, TMEM139, SOWAHD, SLA2, BHLHA15,
SLC8A3, CCDC178, ZC3HAV1L, AGBL2, HNRNPH1, NRG2, SETD7, ZNF287, TBCC, SP140L, PLA2G15, SAP25, PCDHGB1, PATL2, PKLR, LRRC75B, SDHB, MKNK2, COXFA4, GBF1, PCSK5, RNF6, RPLP0, PIGH, RNASEH2C,
LRRC1, FBXO32, FAM3B, TOX2, FLOT1, ZBTB21, PTPN23, NOXA1, RTN4IP1, PACSIN2, ISOC1, SLC22A17, LYG1, C5orf58, SLC26A7, MYO3B, GABRA2, SYNDIG1L, EMD, IQUB, SPDYE17, SMIM18, PHLDB2, XG, NAALADL1,
NGEF, GPR87, CP, LRRC37B, GRHPR, PIBF1, PREX1
